# TEX19

Organism: Homo sapiens
Source: CM4AI KOLF21J CRISPRi Gene Perturbation Atlas, Harmonizome

Up-regulated genes (272):
ABCA10, ABCA12, ACSL1, ACSL4, ACVRL1, ADGRL1, ADH1C, AGTR1, ALAS1, ALDH3B1, ALDH8A1, ANKRD34A, AP2A1, AP3D1, AQP4, ARHGAP17, ARHGAP40, ARHGDIG, ASB5, ASGR2, ASPHD1, ATG14, ATP1A4, ATP6V0A2, AVP,
AVPR2, B4GALNT2, BDKRB1, C15orf62, C19orf67, C1QTNF12, C2CD4B, C9orf43, CACNA1S, CAPN14, CAPN2, CCDC87, CCR3, CD300E, CD7, CDC14C, CDHR4, CDKN2C, CENPVL2, CES4A, CFAP299, CIMIP2B, CIT, CLRN2, CLUL1,
CLVS1, CNDP2, CNTF, CRYBA4, CSNK2A2IP, CT55, CTXN2, DEFB134, DES, DMTN, DRC1, DRICH1, DYRK2, ECHDC2, EIF4EBP2, ELAVL3, EMC2, EPHA7, EPHB4, ERCC2, ERMN, EVPLL, FAM131C, FAM151A, FAM221B,
FARP1, FATE1, FIMP1, FKBP1C, FOXD4L1, FRK, GALNT5, GALR2, GBP1, GBX2, GEM, GJA3, GJB5, GJC2, GMCL2, GNA15, GP6, GPT, GRAP, GRAPL, H2BC1, H2BW1, HAS1, HES5, HKDC1,
HNF1B, HPCAL4, HS3ST6, HSD17B13, HYCC1, ICAM4, IDI2, IL5RA, IPO5, ITPRIPL1, JPH2, KCNA6, KCNE1, KCNK10, KCTD10, KDM7A, KIAA0408, KLK7, KLRF1, KPNA7, KRT17, KRT222, KRTAP13-4, KRTAP5-11, LCT,
LDB3, LINGO2, LMX1B, LRRC24, LY96, MAB21L2, MAD1L1, MAEL, MC5R, MCM7, MEPE, MESP1, MGAM2, MINDY4B, MMEL1, MMP13, MPIG6B, MUC22, MYBPC1, MYEOV, NCOR2, NKPD1, NLRP5, NOD2, NOL4L,
NOTO, NPIPA1, NPIPA7, NPIPB7, NR1I3, NSG2, NTRK1, NUDT18, NUMA1, NUP210L, NUTM2F, NXF2B, ODF4, OOSP1, OPTC, OR10K2, OR2J3, OR4D1, OR52E5, OTOF, OVCH1, P2RY10, P2RY13, PAM, PAPOLB,
PATE4, PCDHAC2, PCDHB4, PDCD1LG2, PECAM1, PGC, PIRT, PLA2G4E, POC5, POU3F2, PPP1R14C, PRAP1, PRDM1, PRDM16, PRM1, PRR15L, PRR4, PRRT1B, PTGER2, PTPA, PTPN7, PYM1, QNG1, QRFP, RASAL3,
RBM14, RERGL, RGS20, RGS4, RHCG, RNASE7, RPGRIP1, RSPH4A, SAT1, SCN2B, SCUBE3, SEC31A, SFTPC, SHLD1, SLC11A1, SLC22A7, SLC26A1, SLC46A2, SLC49A3, SLC6A12, SLC6A13, SLC7A5, SLC7A9, SLFN11, SMARCA4,
SMDT1, SOX21, SPDYE6, SPMIP8, SPRR2A, SPSB4, ST6GALNAC1, STING1, TADA2A, TAL2, TAS2R19, TBC1D23, TBC1D28, TBC1D3I, TBCCD1, TBXT, TCAP, TEX36, TFIP11, THOP1, TMC2, TMEM275, TMEM31, TMPRSS6, TNFSF13B,
TPBGL, TPH1, TPPP, TPTE, TRIM15, TSKS, TUBA3D, TUBGCP2, UGT1A8, UMPS, UNC13C, USPL1, VPS39, WDR19, WDR97, WNT4, WWP2, ZNF100, ZNF404, ZNF418, ZNF669, ZSWIM3
